3d LBT
Rattus norvegicus, Enrichr library TG GATES 2020

Set type: genes differentially expressed in rat or human cells and tissues after a compound
Resource: https://toxico.nibiohn.go.jp/english/

Genes (64):
Hsd17b7, Extl1, Ccdc77, Spc24, Rnf6, Slc13a3, Krt6c, Elovl5, Aldh1a1, Smc2, Idi1, LOC102549203, Top2a, Vwf, Pklr, Slc6a6, Ints6, Scd, Slco1a4, Zfp212, Rcan2, Serpina7, Mafb, Trim36, Ppp1r36,
Pla2g12a, Vegfb, Fam151b, Onecut1, Rnasel, Decr1, Crybg2, Apoa4, Cyp8b1, Nat8, GM4961, Ces1d, Cry1, Csrp1, Nusap1, Fabp5, Acly, Crem, Cst8, Cyp1a2, Cebpz, Nutf2, Dusp1, Crat, Hmmr,
Socs2, S100a9, Fmo1, Tnfrsf9, Fmo5, Atxn1l, Lss, Mki67, Wfdc21, Fasn, Pnpla3, LOC501038, Gde1, Rcan1
